# BRD-K38282015

Organism: Homo sapiens
Source: Harmonizome dataset LINCS L1000 CMAP Chemical Perturbation Consensus Signatures
Set type: small molecule perturbation
Association: gene-small molecule associations by differential expression of gene following small molecule perturbation
Measurement: gene expression by L1000 assay

Increased expression (217):
HAUS7, HPSE2, FBN2, FOXP3, NRG2, PCBD1, HOXB7, ARHGEF10, ESPN, HTR3A, ZSCAN2, HMHB1, MTR, C10orf95, SNCG, OAS3, ANGPTL7, MTUS1, P2RX4, NPY6RP, DGCR6L, WBP4, SPRY2, ZNF536, SLC34A2,
LGALS3BP, EMID1, ATR, SLC35H1, F2RL2, FDXR, SAP30BP, NT5C, TNFSF10, SPN, NOL12, CYP2W1, HELLS, MMP26, PLAT, ACVRL1, CERS4, NR2F2, EYA4, SCGB2A1, ENTPD1, PADI3, PTCH1, SERPINA5, CIAPIN1,
GALNT6, RFXANK, KLHL29, ACSM1, PECR, PDE3A, SPON2, INO80D, ALDH1A2, NDRG4, KCNC3, ARHGAP15, NAT9, CHRNB3, CCDC85C, PNPO, CRLF2, HEATR1, SCN10A, MAL, RCBTB2, NAA10, IRGQ, OR10H1, NOL8,
FRMPD1, REL, OR2C1, SLC17A3, SEMA3B, ITGB4, PMP2, CCDC91, RPL35, GDF10, SPIDR, RAPGEF5, LIMS1, SLC6A11, KXD1, RMND1, PALMD, SFTPD, ZNF221, PGBD5, EBI3, PKD1L1-AS1, MAP3K12, EDEM2, LMX1B,
ANXA2P2, FBXW4P1, SACS, CHRNA1, SLC6A3, CDC42EP4, RHO, FN3K, CAPN11, PWP1, RGS1, OXLD1, TRIM5, CTBP1, MRPS7, DDC, TRIOBP, LIMS3, PSG1, RPS6KA1, PXMP2, ANOS1, MRPL34, NAP1L1, KRR1,
LAMA2, CCDC170, GPER1, PGRMC1, SFTPC, TLX2, MEGF8, MRPS11, SLF2, ASMTL-AS1, PDLIM1, VWA8, ADCYAP1R1, SPINK5, JAM3, UBE2D2, RBPJL, MYO15A, POLH, GNL3L, OXA1L, FANCE, RYR1, OPA3, FLRT3,
SLC27A6, PHAF1, SAP18, MXD3, BBOX1, PGGHG, NDUFAF4, ZFHX4, SLC18A1, NEFM, VDAC1, H2AZ2, GPR15, NDNF, DRAM1, ADRA2C, RET, NDE1, GTPBP3, WNT8B, CAVIN2, ITPR2, GABRE, CCR8, LSM7,
TNNI2, ALLC, SUB1, MAPK9, TRMO, LETM1, P2RY6, OSGIN2, BIRC7, APOBEC3F, DSG3, TRIM9, ABHD11, SERPINA1, PROCR, RGS5, EMX2, SLC39A8, COQ8B, CSH1, LTBP4, NECTIN1, SEMA3G, FAM13B, IFNA6,
NXPE3, HOXA6, B4GALT7, BCL2L10, STEAP1B, NOP14-AS1, UBE2J1, CDK18, C1QBP, IFT57, CARD10, MRPL57, WWC1, PTGER4, FAM174B, LY6D, TNFRSF10C

Decreased expression (170):
SRF H2BC21 NAA50 TM9SF2 ARCN1 SERPINE2 ITCH GCNT2 PICALM PRUNE1 CCNI RRAGA CLSTN1 VEGFC MEPE EI24 RBM4 PLOD2 DHPS FXR2 ODC1 CRMP1 TNFSF13 ANKRD12 RAF1
PRDM2 PAX9 PRSS8 B4GALT3 YBX1 CGGBP1 BTF3P11 DHX29 LBH FAM3C MAD2L1BP USP1 SF3B2 TVP23B LMO7 RTN3 RAC1 TATDN2 INTS5 NPTN EHD1 RAB1B TRIP12 KRTAP1-1 IGHMBP2
DPF1 CHMP3 LRRC15 CTF1 ATP6V1A RBM4B ZCCHC14 BID KLF3-AS1 CERK DGS2 MIOS ADAMTS2 MFN2 TBC1D5 COX8A PHF8 NOTCH2 DLG3 ADD2 HOMER1 ING2 ACBD3 PRKCB MTREX
STIM1 EIF4EBP2 FBXO34 GRHPR CBFA2T2 KDELR2 SATB1 SLC39A14 INTS6 STK38 RPL7A EIF2AK2 ZBTB14 IMPACT SH3GL2 BST1 PTPN4 BMP8A ATXN10 ARSB CYP2C9 PPP2CB TBC1D1 EML3 HINFP
NKX2-2 FBXO7 MAPK1 CPD SND1 GDAP1L1 FOXO4 E2F6 UBE4B CAMSAP1 DCX AGO4 P4HA1 TPST2 COL11A1 GPM6A RALBP1 IGFBP1 RBPJ ACTR2 SH3BGRL3 ARHGAP17 UBE2Q1 MAP2K3 RPL31
HAS1 FYN SLC30A5 PHF21A SETX ACAN POFUT2 NMU ALAS2 MLX WASF2 MEF2D MAP2K4 NCAM1 ESRP2 BACE1 CDC73 MAP2K1 ALG6 CSN1S1 TTC4 TTI2 CISD1 ZDHHC7 USP21
NBR1 DYRK1A DSP STX12 OBSL1 ADARB1 COL2A1 CCPG1 PDE2A SEPTIN11 C1GALT1 MFAP3L ZNF518A RAB6A COPS3 KIF4A TMEM248 SNRNP200 KCTD5 INTS8
